Organism: Homo sapiens
Source: Enrichr library LINCS L1000 CRISPR KO Consensus Sigs
Set type: genes differentially expressed after knockdown, knockout, mutation or overexpression of the named gene
Resource: https://maayanlab.cloud/sigcom-lincs/#/Download

Up-regulated or higher (245):
DLK1 TRAF3IP2 TACSTD2 LTF CSGALNACT1 SQLE ALDH3A1 NOTCH1 ECM1 MAP7 ROBO1 CLIC3 APOD ENO3 CD59 TM4SF1 SFN S100A9 S100A11 ATP2A1 SDCBP LXN SERPINB2 RHOBTB3 FLNA
FXYD3 P2RY13 POLR3E MYOT C1QA AQP3 AKR1B10 SLC5A6 NT5C2 KRT6A KHDRBS3 NPAS2 CHPT1 TTN KRT13 EPHA2 PSCA EFHD2 SULT1A1 RASSF4 CRYAB CHI3L2 PPM1H MYH2 GIMAP6
PI3 NPIPB3 MYL2 RPS4Y1 PDZK1IP1 KRT6B KRT81 SORBS1 HOPX COBL TCEAL2 NPTXR ACTN1 ACTG2 RARRES1 RIPOR2 MYH3 ELF5 SPRR3 SLITRK5 VAMP8 IL2RG SVIL GALC S100P
MGP PLK2 FHL1 SLPI SPRR2B DES ABCA1 SPINT1 ADCY2 TRIM29 PGD KRT5 SLC24A3 S100A7 HSPB8 FABP5 FABP7 ANXA1 CXCL9 TNFAIP2 SCN3A TNNC1 TLR4 ZNF512B PRR4
NUDT9 LYST PROM1 IL32 MSMO1 CD36 DNAJA3 SPRR1A TFPI CALML5 SERPINA3 COG7 PLAC8 C1QB CFD ABLIM1 RND3 MT1X PKP1 NPY SOX9 HACD1 S100A14 IL1RN DDX3Y
LMCD1 IRS2 HS2ST1 RRAGD SYNM GDPD3 HSPA1A AACS SMPX MMP12 FN1 KLK3 EPB41L3 ID4 ACTA1 KDM5D SELL SERPINB1 SORBS2 DUOX1 SLC2A5 BCL2A1 GSTM3 PARP12 ZNF91
PITX1 RHCG IFRD1 KRT14 LDB3 SERPINB3 TMEM158 RALB ALOX5 S100A8 KRT17 MB SLN PERP LIPG SPINK2 CXCL13 LYZ STXBP2 KRT7 KRT16 MCTP1 SAT1 CHRDL1 STATH
ATP1A2 CDKN1A TNNI1 PLK1 GBP1 CHAC1 PACSIN2 CXCL1 TENT5A DYSF PADI2 KRT23 KRT15 G6PD EIF5 SLC6A14 A2M CLCA2 CEBPB GABRP CKM FGF13 PDLIM5 CALML3 KYNU
NELL2 CRISP3 MSMB GBP2 WASHC4 AKT3 RIPK2 ADAMDEC1 MYBPC1 SERPINB5 SPRR1B MYL1 COL2A1 FCN1 SERPINB4 KANK1 MMP7 CRCT1 PDE8B S100A10 DSC2 AZGP1 LYPD3 TGFB1 EIF1AY
HMGCS1 KLHL41 LCN2 GPX3 NEBL CRNN TF COCH CORO1A FGG MAP3K5 CST1 SPINT2 PAN2 LPIN1 CSTA ZNF750 SLC15A2 SRC NAMPT

Down-regulated or lower (246):
ABCG1, ADAMTS1, ADIRF, AIDA, AK2, ALDOC, ALPL, ANKRD11, ANO1, ANPEP, ANXA4, APOLD1, AUTS2, BACE1, BAD, BAG1, BATF3, BCHE, BICC1, BNC2, BTBD3, C4BPA, CA2, CALD1, CALM3,
CARMIL1, CCL20, CD320, CD81, CD9, CDC20, CDH11, CDK2AP2, CEBPA, CENPE, CFH, CFI, CISH, CIT, CKB, CLNS1A, COL3A1, COL8A1, COLEC12, COMP, CPB1, CPM, CPOX, CPT1A, CSK,
CTTN, CYBRD1, DCAF10, DCPH1, DDAH1, DHRS3, DIPK1A, DOK5, DYNLT1, ECI2, EEF1D, EGLN3, EIF2S3, ELN, EMX2, ENPP2, ENPP4, EPN2, EPS8, ESR1, ETNK1, EXPH5, FAM171A1, FAP, FBN1,
FBN2, FEZ1, FGFR1, FGFR3, FILIP1L, FIS1, FOLR1, FOXG1, FSD1, FUT8, GAB2, GAS6, GC, GCLC, GLO1, GNAI1, GPR161, GPR37, GRAMD2B, GRHPR, GSTA1, HBB, HERPUD1, HMGB1, HOXA11,
HOXB2, HOXB6, HOXC10, HOXC4, HOXD1, HSP90B1, IER3IP1, IGF2BP3, IGFBP2, IL17RB, ISLR, ITGBL1, ITM2C, JPT2, KDELR3, KIT, KLF13, KLHDC2, LAMP5, LGALS4, LGR4, LIMA1, LOX, LOXL1, LPAR1,
LRRC17, LSM2, LTBP2, LY6E, MAB21L1, MAB21L2, MAT2A, MDFIC, MDK, MECOM, MET, MFAP2, MFAP5, MFHAS1, MNAT1, MOXD1, MRPL48, MSLN, MSX1, MTMR11, MUC4, MYRF, NAT1, NBPF10, NCKIPSD,
NDC80, NDUFV1, NEO1, NFATC3, NINJ2, NME3, NMU, NT5E, NUDT2, NUP43, NVL, OGDHL, PBK, PCCB, PCOLCE, PDIA4, PDP1, PER2, PER3, PEX2, PLAT, PMM2, POLE2, PPA2, PRDX2,
PRRX1, PSD3, PSMD4, PTCH1, PTGER3, PTGIS, PTGS2, PTK7, RAB40B, RAD51AP1, RAMP1, RBM3, RECQL, RESF1, RGCC, RNASE1, RPS6KA2, RRAS2, RRBP1, SCNN1A, SDC4, SDF2L1, SEL1L3, SELENBP1, SELENOP,
SEMA3C, SERPINE2, SFRP4, SH3GL3, SHOX2, SLC2A4RG, SLC3A1, SLIT2, SMC1A, SOX17, SPINK1, SPON1, SPON2, SPRED2, SPRY1, ST18, STIMATE, TGFBR2, THAP12, THY1, TMEM14A, TMEM204, TMEM50B, TMPRSS4, TMSB15A,
TMT1A, TPBG, TRAF5, TUBB4A, TWIST1, TWSG1, TXLNA, UAP1, UCHL1, UGT2B15, UGT2B17, VCAM1, VDR, WFDC2, YEATS4, ZBTB18, ZFHX4, ZNF281, ZNF318, ZNF395, ZNF423

Gene list: C22ORF34
